Silenced gene: RPS14
Species: Homo sapiens
Database: CM4AI KOLF21J CRISPRi Gene Perturbation Atlas, Harmonizome

Up-regulated genes (53):
- FLYWCH2 (FLYWCH family member 2)
- CUBN (cubilin)
- ZNF296 (zinc finger protein 296)
- SPDYE5 (speedy/RINGO cell cycle regulator family member E5)
- CPLX2 (complexin 2)
- ECSCR (endothelial cell surface expressed chemotaxis and apoptosis regulator)
- NAB1 (NGFI-A binding protein 1)
- HTR2B (5-hydroxytryptamine receptor 2B)
- TMEM221 (transmembrane protein 221)
- SPATA2 (spermatogenesis associated 2)
- SEMA3D (semaphorin 3D)
- AFF3 (ALF transcription elongation factor 3)
- PMFBP1 (polyamine modulated factor 1 binding protein 1)
- PRRT3 (proline rich transmembrane protein 3)
- MATN1 (matrilin 1)
- VPS29 (VPS29 retromer complex component)
- CPAMD8 (C3 and PZP like alpha-2-macroglobulin domain containing 8)
- MATN2 (matrilin 2)
- USP51 (ubiquitin specific peptidase 51)
- TIRAP (TIR domain containing adaptor protein)
- ADAMTSL3 (ADAMTS like 3)
- SEMA6B (semaphorin 6B)
- SSUH2 (ssu-2 homolog)
- CC2D1A (coiled-coil and C2 domain containing 1A)
- ZNF610 (zinc finger protein 610)
- AP4S1 (adaptor related protein complex 4 subunit sigma 1)
- CLTA (clathrin light chain A)
- MTRF1 (mitochondrial translation release factor 1)
- MRPS26 (mitochondrial ribosomal protein S26)
- TEPSIN (TEPSIN adaptor related protein complex 4 accessory protein)
- KPTN (kaptin, actin binding protein)
- PGGHG (protein-glucosylgalactosylhydroxylysine glucosidase)
- MPP1 (MAGUK p55 scaffold protein 1)
- SYT4 (synaptotagmin 4)
- MX2 (MX dynamin like GTPase 2)
- AKR1C3 (aldo-keto reductase family 1 member C3)
- SYNDIG1L (synapse differentiation inducing 1 like)
- EBLN2 (endogenous Bornavirus like nucleoprotein 2)
- ZNF641 (zinc finger protein 641)
- RUMY1 (regulator of UNG2 and MKLN1 interacting yippee protein 1)
- CFL1 (cofilin 1)
- CNPY4 (canopy FGF signaling regulator 4)
- ZNF862 (zinc finger protein 862)
- PCYT1B (phosphate cytidylyltransferase 1B, choline)
- GUCY1A2 (guanylate cyclase 1 soluble subunit alpha 2)
- PPP1R26 (protein phosphatase 1 regulatory subunit 26)
- RLN2 (relaxin 2)
- FST (follistatin)
- NICN1 (nicolin 1, tubulin polyglutamylase complex subunit)
- TMEM240 (transmembrane protein 240)
- KIAA0753 (KIAA0753)
- BET1 (Bet1 golgi vesicular membrane trafficking protein)
- SERHL2 (serine hydrolase like 2)
